Gene list: BRD-K25203350
Species: Homo sapiens
Database: Harmonizome dataset LINCS L1000 CMAP Chemical Perturbation Consensus Signatures
Set type: small molecule perturbation
Association: gene-small molecule associations by differential expression of gene following small molecule perturbation
Measurement: gene expression by L1000 assay

Increased expression (283):
PYROXD1 ING3 FERRY3 LYRM1 COQ7 PCCB NDUFB2-AS1 ATF1 YEATS4 GINS3 CENPI RXYLT1 GNG10 CUL5 BMP2K TUBGCP3 GTPBP8 NSMCE4A UPK3A KIF18A TMBIM4 PDCL ZNF292 CEP295 GLMN
YARS2 MPHOSPH9 NSL1 ZSCAN5A SLC44A1 EXOG SNW1 MED27 PLGRKT BAG5 ZCCHC4 DRC8 NUBPL COX11 HEATR3 KIAA0586 ABHD18 RECQL ZNF140 DET1 ZFX CEP135 MTERF1 ACTR8 TTC23
HIF1A ZNF770 CEP162 TSFM PUDP KRABD4 TTC33 ZKSCAN5 SHLD2 COMMD8 COQ3 KRAS NUP54 HPRT1 ADAMTS5 SLC30A10 SOBP COX16 CSTF1 PPIC STEEP1 MED21 SPX ZWILCH NDUFB1
ARMC8 CRBN ZCCHC10 EFCAB11 SPATA7 NUP107 RAB20 AP5S1 ERI2 RLIG1 NUDT6 GCFC2 RBL1 CGA DCUN1D1 NDUFAF4 SRI HSD17B11 NKAPD1 CDKN2C CCNB2 BTBD1 PLK4 SLC35E3 CEP152
FAM204A PRIM1 TMEM106C GIN1 UQCR11 NAA40 RBM48 BBIP1 ZBED8 NSUN3 PFDN4 ZNF45 ZNF639 SUB1 MAN2A2 MED7 ANGEL2 POLE2 CEP63 LEPROT POP5 MRPL36 TASP1 MPG RTRAF
TMEM184C AURKA TMEM267 TFEC SAXO6 PUS7L FAM149B1 NUP37 TWF1 KLF5 LIN7C ZNF234 RHOQ SMIM2 FCF1 TIMM17B PRPSAP2 NXT2 TAS2R10 ENOX2 ZNF493 KPNA5 FAM114A2 SNCAIP FAM13B
XPA ZNF184 IL7 CCL13 AAGAB AZI2 C1D GZMA CREBL2 DERA DNAJC28 MRPL52 ORC5 MARK1 CKAP2 TRMO MRPL46 JADE3 COQ2 FKBP3 PARG MRPS11 MOCOS TSNAX SMC5
ZNF236 ATOX1 HDAC4 EXO5 CNOT2 OTULINL DHRS7 PSMA4 PSMB10 FIS1 ZSCAN16 ARG2 NPAT GSTCD ZNF362 TRMT2B NUDT4 TIPIN EIF1AX POLD3 VRK1 CNTLN TRIP4 DMAC2L CLIC2
CMTM6 FBXO5 PFDN1 PDE4D TIGAR ERH ZNF143 TRMT1L DNAJC24 CUZD1 TNFSF13B GP5 TMED2 PIGB PSMD7 IQCH C2CD5 LIPT1 LPAR6 TMX1 FANCI TXK PDSS2 MCM9 SIAH1
CPLX2 GULP1 TUBGCP5 RINT1 FNTA BET1 RABL3 ZNF484 SCN3A DHRS7B CMC2 POP7 TMEM100 PPP2R3C CHEK2 CSTF2T SDHAF3 SMIM7 PSMC3IP POLH RAD51AP1 CCDC121 ATP5MJ PSMD9 TMEM254
SESN1 CTRB2 VBP1 METTL2B ENTPD4 DSC2 IL26 SYNJ2BP SRPK2 EPM2A NDE1 TEX30 PSG1 TTK KIF16B TRIOBP DCK NDN TMEM260 RNASEH2B ANAPC13 DUT SLC38A6 POLR2C R3HCC1L
NDUFAF7 SLCO1C1 KLK3 PBK NUDT13 TCEAL1 CCDC91 DNAJC9

Decreased expression (185):
ATP1A1, RHBDF2, SMARCC1, SERPINE1, JAK1, ART1, ENG, SSBP3, TESK1, BGN, SUPT6H, PPP1R13L, CYTH2, ITGA10, BLTP2, ARHGEF1, FLNB, SEC14L1, MEN1, MARK2, EPHB3, TGFB1, PYGB, NUCLEOLIN, PRPF8,
CTSD, GADD45A, LRP5, MYO9B, STEAP3, EIF4G1, SERPINE2, ITPR3, GFOD2, ITGA5, FBXO41, TACR3, SART1, SLC26A6, PIK3R5, PLEC, THY1, ALDOA, ISYNA1, CPNE7, PRRC2B, PTDSS1, HPX, COL1A2, HUWE1,
PORCN, KDM2A, SV2A, GRK2, THAP4, RAB3D, SPMAP2, YWHAZ, MED12, CCT3, CACNB1, FOXK2, LINC03124, TRIP12, SLC25A22, SYBU, NUDC, CBX1, TNK2, DNM2, SLC7A5, CARS1, DVL3, RUSC2, INPPL1,
AARS1, RELA, SLC3A2, WIZ, TMEM74B, KDELR1, MAPT, EMILIN1, MYBL2, SH2D2A, EPS8L2, CELSR1, NFE2L1, SNRNP200, EFHD1, POTEKP, AEBP1, EPHB6, UPF1, CBL, CABIN1, CCT8, CYP26A1, CASR, ERN1,
PTPN14, FUT6, TLN1, CCND3, INHBA, CBS, NBR1, CNOT3, POU5F1P3, SERPINH1, MGAT5, PABPC1, SNED1, SMU1, SBNO2, VAC14, GJB4, ASAP3, PPP6R1, AZGP1, TUBG1, AMBN, HMGA1, COL6A3, ADAM20,
CLIP3, COL1A1, FSHR, ZNF281, MAP3K11, ZC3H13, DRC4, TUBG2, STX10, KLC2, RDH16, PAPSS2, GPC1, AKAP13, P2RX7, ATP13A2, ARAP1, PIDD1, DAGLA, ILKAP, SF3B2, TCP1, ARHGEF16, AP2B1, B4GALT1,
FOXH1, PBX2P1, CD37, NUDT3, GYS1, TBC1D1, PCK2, COASY, LMTK2, RBM39, TCOF1, CYP1A2, PRRC2A, CHST15, VCP, ST6GAL1, ILRUN, PAX7, MPRIP, HDAC6, ZMAT4, OGDH, ZNF408, DMPK, AKAP17A,
PLPPR2, OBSL1, BTF3P11, UTY, BCAS4, ARTN, MLEC, EHMT2, KDM1A, PLK3
